Organism: Homo sapiens
Source: Enrichr library RNAseq Automatic GEO Signatures Human
Set type: genes differentially expressed between conditions of a GEO RNA-seq study

Up-regulated or higher (250):
AAR2, AC010970.2, ADM, AEN, AKAP8L, AOC2, ARL4D, ARL8A, ARMC5, ARRDC2, ARRDC4, ASB6, ATF3, BBC3, BCL2L11, BLOC1S2, BORCS7, BRD2, BTG2, BTN2A1, CBLL1, CBX4, CCDC137, CCDC174, CCNJ,
CDKN1A, CEP68, CH507-42P11.8, CHCHD7, COX19, CPEB2, CSRNP1, CSRNP2, DBR1, DCUN1D2, DDN, DLX2, DNAJB9, DUSP1, DUSP14, DYNLL2, DYRK3, E2F7, EAF1, EGLN3, EGR1, EMC3-AS1, ENC1, ETS2, EXO5,
FAM219B, FAM53C, FBXL12, FOS, FOSB, FOXO3B, GABARAPL1, GABRE, GADD45A, GADD45B, GATA2, GCC1, GCNA, GDNF, GFER, GLUL, GPATCH3, GPN2, GPR3, HAS3, HBEGF, HEXIM1, HLA-E, HSPA2, ID2,
IER2, IER3, IER5, IER5L, IL12A, INKA1, IP6K2, IRF1, IRX5, JUN, JUNB, KANSL2, KBTBD8, KCNJ14, KCNK5, KCTD5, KLHL11, KLHL15, KLHL21, LACC1, LASP1NB, LHX6, LRRC57, LRRC8E, LSMEM1,
MAFF, MKRN2, MOAP1, MOB3C, MSX1, MSX2, MTX3, MXD1, MYLIP, NAA30, NBPF6, NKX3-1, NXF1, OSGIN1, OSR2, OTUD3, PDRG1, PHLDA3, PIM2, PITHD1, PLD6, PLEKHO2, PLK2, PLK3, PMAIP1,
POLR2A, PPIF, PPM1D, PPP1R15A, PRELID3A, PRKAB1, PRRG4, PSMC3IP, PUS3, RASD1, RASSF1, RBAK, RBM15, RBM18, RBM22, RBM38, RBM4, RDH10, RGS16, RGS2, RGS3, RHOB, RHOV, RIOK2, RND3,
RNF103, RNF19B, RNF6, RP11-159D12.5, RP9, RSRP1, SCAND3, SDC4, SERHL2, SERTAD1, SESN1, SESN2, SIX2, SLC25A25, SLC30A1, SLC35E4, SLFN5, SMG1P7, SMG8, SNAI1, SOCS4, SPTY2D1, SQSTM1, SRF, SRSF8,
TBX3, TENT5A, THSD1, TMEM167B, TNFSF9, TOB1, TOB2, TPRN, TRAF4, TRAF6, TRAFD1, TRIM11, TRIM26, TRIM39, TRIM4, TRIM68, TSPYL2, TUBB2A, TUFT1, TWNK, TXLNA, TXNIP, TXNL4B, UBC, UFM1,
ULBP3, UNC119B, UPF3B, VAMP1, VASN, ZBTB41, ZBTB43, ZC3H12A, ZC3H8, ZCCHC3, ZFP36, ZIK1, ZKSCAN2, ZNF10, ZNF12, ZNF134, ZNF155, ZNF175, ZNF197, ZNF222, ZNF225, ZNF256, ZNF263, ZNF28, ZNF286B,
ZNF304, ZNF317, ZNF319, ZNF408, ZNF426, ZNF432, ZNF468, ZNF503, ZNF542P, ZNF574, ZNF581, ZNF597, ZNF614, ZNF684, ZNF689, ZNF699, ZNF703, ZNF746, ZNF761, ZNF765, ZNF773, ZNF84, ZNF845, ZNF878, ZSCAN29

Down-regulated or lower (250):
ABHD17C, ABTB2, AC013264.1, ADAMTS16, ADCY9, ADGRG6, AFAP1, AKAP13, AKAP6, ANKS1A, APBB2, ARHGAP10, ARHGAP12, ARHGAP24, ARHGAP32, ARHGAP35, ARHGEF28, ARID1B, ASAP2, ATG7, ATXN1, ATXN7L1, BACH2, BAHCC1, BCAR3,
BCL2, BCR, BICC1, BICRAL, BMPR1A, BNC2, BTRC, C10orf90, C1orf226, CCNF, CDH11, CDYL2, CECR2, CHM, CHSY3, CLEC16A, CLPB, CMIP, CNKSR2, COG5, CTBP2, CTIF, DCBLD1, DDX10, DEPDC5,
DIS3L2, DISC1, DLG1, DOCK10, DOCK9, EBF3, EFNA5, EHMT1, ELMO1, ELOVL6, ETV6, EXT1, EYA1, EYA4, FAM193A, FBXL7, FCHSD2, FMN1, FNDC3B, FOXO1, FRMD4B, FTO, FUT8, GALK2, GALNT7,
GAREM1, GLI2, GLI3, GLIS3, GNAQ, GPR39, GRAMD1B, GRAMD4, GRB10, GREB1L, GRK5, GTF2IRD1, HDAC4, HIVEP3, HS3ST3A1, IL1RAPL1, INHBA, INPP4B, INSR, INVS, ITGA2, JADE3, JAZF1, KAZN, KCNQ5,
KIAA0319L, KIAA1549, KIAA1671, KIAA1958, KIF13A, KIF16B, KIF18A, KLF12, KLHL29, KSR1, LARP4B, LCLAT1, LHFPL2, LPAR1, LPCAT1, LRCH1, LYST, MAD1L1, MAGI3, MAML2, MAML3, MAN1C1, MAP3K5, MAST2, MEIS2,
MET, METTL15, MICAL3, MITF, MLLT10, MLLT3, MRTFA, NCOA2, NDE1, NEK7, NFIA, NHS, NHSL1, NOS1AP, NPAS2, NPHP4, NR6A1, NRP1, NUDCD3, ORC2, PARD3B, PBX3, PDZD2, PEX14, PHLDB2,
PIP4K2A, PITPNM2, PKNOX2, PKP4, PLEKHA5, PLXNA2, POC1A, PPARG, PPARGC1B, PPP1R9A, PRIM2, PRKCE, PSRC1, PTK2, PTPRJ, PTPRK, R3HDM2, RAI1, RAPGEF5, RAPGEF6, RASSF8, RBMS3, RIN3, RNF216, RNGTT,
RORB, RPTOR, SAMTOR, SATB2, SBF2, SCAI, SCAPER, SDCCAG8, SEMA3A, SEMA4D, SENP7, SFMBT1, SH2B3, SH3PXD2A, SH3RF3, SHB, SIPA1L1, SIPA1L3, SLC10A7, SLC1A1, SLC20A1, SLC39A10, SLC4A7, SLC8A1, SLX4IP,
SMAP1, SOX5, SPRY4, SRBD1, SRGAP1, SRGAP2, SRGAP2B, SRGAP2C, SSH2, ST6GAL1, ST8SIA4, STAMBPL1, STK40, STRN3, SYNJ2, TAF4, TANGO6, TASOR, TBC1D8, TBL1X, TCF4, TCF7L2, TDP1, TDRD3, THADA,
TIAM1, TMCC1, TMEM108, TMEM178B, TNFRSF21, TRPS1, TSHZ1, TTK, TYW1, TYW1B, UVRAG, VAV2, VEGFC, WDR25, ZC3H3, ZCCHC7, ZEB1, ZFPM2, ZFYVE9, ZMIZ1, ZMYM4, ZNF438, ZNF609, ZNF678, ZNF804A

Set: A375 Dying Immunogenic Non GSE163377 1
Study: GSE163377
